GEM
Homo sapiens, Harmonizome dataset LINCS L1000 CMAP CRISPR Knockout Consensus Signatures

GTP binding protein overexpressed in skeletal muscle. The protein encoded by this gene belongs to the RAD/GEM family of GTP-binding proteins. It is associated with the inner face of the plasma membrane and could play a role as a regulatory protein in receptor-mediated signal transduction. Alternative splicing occurs at this locus and two transcript variants encoding the same protein have been identified. [provided by RefSeq, Jul 2008] (NCBI Entrez Gene Database, 2669)

Link: https://ncbi.nlm.nih.gov/gene/2669
Set type: gene perturbation
Association: gene-gene associations by differential expression of gene A following perturbation of gene B
Measurement: gene expression by L1000 assay

Increased expression (249):
LTF RPS4Y1 EIF1AY JCHAIN RAI14 HLA-DQA1 KDM5D SRC VCAM1 MLF1 GABRP MLPH CXCL9 TUBB2A PLAAT3 DDX3Y BBOX1 IDO1 GREM1 SCGB2A2 ACP5 HEY1 IVNS1ABP TSPAN13 DIPK1A
PLIN2 CD58 TCN1 SERPINB9 FKBP1B PLXNC1 MME CSF2RB DEPP1 CYTIP ISG15 STAT1 SCGB1D2 TNFRSF14 CTSK CDH1 OXA1L CD59 COG2 GUCY1A1 CXCL14 STK10 NPY1R QDPR POU2AF1
BIRC2 DYRK3 SELL SDC1 RSAD2 DEPTOR ITGA4 TFR2 CHST15 RCAN1 ARG1 VNN1 PLBD1 PROM1 SLAMF7 GAL IFI27 GPM6B RBM3 RGS1 IFIT1 MYCL MFAP3L HLA-DQB2 NDN
ASRGL1 GALC SORBS2 BIRC3 CD36 PWP1 MSMB IL7R MAD1L1 CRISP3 PRKAR2B PLS1 TUBA1A ENPP4 NNMT EAF2 TADA2A SLC25A14 GPNMB PBLD GPC4 IGLL1 INSM1 SLC6A8 F5
RUNX3 ALDOB ATF3 UROD FKBP11 DCXR ZMIZ2 PCNA OLFM4 GBA3 CD52 MRPS2 CD40 DERA CYFIP2 TBC1D4 CXCL13 PUF60 STOM BANK1 AGTR1 KLF10 ICAM2 TMSB15A SLC1A1
EIF2AK2 GPR137B NQO2 GPX4 PCK1 CD48 TAX1BP3 G6PC1 FTH1 IFI44L RNASE6 ELF5 CCL19 CPM PIERCE1 TMC5 NEDD9 GAS1 SCGB2A1 CRISPLD2 TOX3 CCR7 CHFR QPCT ZSCAN18
YTHDF1 GNPTAB EFHD1 ANXA10 KCNS3 SCUBE2 MIA DNAJC12 CUTA TNFAIP6 CXCL10 HERC5 SIK1 SIGIRR FAR2 NVL TCIM TNFRSF17 MYH10 SERPINF1 BPHL GEM DHDDS SCO2 TENT5C
CD300A DNASE1L3 PECR SLC47A1 NEBL OSBPL8 AZGP1 MCAM COL10A1 LCK FCGR2B S100A7 NARF SIDT1 PLA1A P2RX5 ACTN1 TTTY15 AQP9 NRIP3 PLK2 TMEM131L APOD ARL4A CTSZ
ARFIP1 CRELD2 MZB1 UBAC1 SLC3A1 GSTZ1 PIP SERPINB6 HTATIP2 DCT MAN1C1 MAGEA12 RAB38 ORC1 SDC3 GNG7 CDC20 MMP8 SLC44A4 ROPN1B CLC RARRES1 ELOVL5 EGOT EFNB2
EPCAM RPA2 CASP10 PMEL CYP2J2 PLA2G7 ACOT13 CFAP45 CREBL2 GCH1 IRF7 ACP3 CXCL11 GFI1B OGFRL1 KMO MAGEA3 LDLRAD4 NID2 EEF1A2 RPA3 NID1 CD69 ADD2

Decreased expression (250):
XIC SLC38A1 DHRS2 SELENOP F13A1 SNAP25 AHNAK MEG3 NDRG1 GABRE DNAJA3 CPE GOLGA8A GPC3 PLA2G2A WT1 CST3 APLP2 CADM1 TM4SF1 VSNL1 AKR1B10 FGFBP1 SERPINA1 SMC1A
P3H2 PLCB1 PCP4 PPL ZFPM2 NDFIP1 MECOM NOTCH2NLA NRCAM EIF2S3 NPIPB3 NIBAN1 ZNF185 RHOBTB3 TMEM100 AZU1 ABLIM1 SPRR2B PRKCA FLNA PDGFC GUCY2C ABCC1 ZNF160 MBOAT7
AKR1C3 IKBKE LRP8 THBS4 CREB3L2 SETD5 EMP1 CASP2 SYT1 DSG3 HOPX SOBP TRIB3 RELB CUX1 GAB2 TMEM43 DMD NCAM1 NEFM AUTS2 TPD52L1 LAMB3 CAPN2 TRIO
ADIRF C7 MKNK1 NPTX1 MSLN SLC7A11 MSANTD2 OGT DLK1 ZNF721 COXFA4L2 MMP2 LTBP2 AHCYL1 EIF1AX BLTP2 RBMS1 CD9 CFD FRY TSPAN7 GBP2 PEG3 PRR11 TNNT1
FOSL2 AKR1C2 BCL3 TMBIM1 SPRR3 PRSS3 LYPD1 MSL1 HSPA1A TPBG ASS1 LMO3 IGHMBP2 ETS1 TGM1 GAP43 DMTF1 FGB CA11 AKR1C1 OGN S100A10 SORL1 CSF1R ZNF611
CRYAB GYS1 PDE4D TGFBR3 SLC17A7 MTUS1 HAUS2 SLC2A5 RGS13 MN1 FBN2 PRKDC ELP1 STAB1 ATAD2 ARFGEF2 PHACTR2 CLU KDM6A ANKRD10 IGF2BP3 RASA4 VEGFA PXDN CX3CR1
CHGB ALOX5AP DPAGT1 PITX1 PKP1 IL1RAP WWC3 ELANE RNPS1 HACD2 BCAT2 PRMT1 TMCC1 MEIS1 TTN CKMT2 IL6 NPIPA1 PDE10A PMM2 PRSS21 DIP2A SLC35G2 TCAF1 CTSG
SPRR1A BCL6 LOX SLN PTHLH FMOD CEP55 HACD3 PTPRE SPINK2 NBPF10 SLIT2 U2AF1 GUSBP3 PLAUR ACTC1 GPM6A HOMER3 TGFB1 GRIA2 SPRY2 CNTN1 IGFBP5 PI3 KANK1
LPP DLG1 FBXW12 KLF3-AS1 SVIL SYT17 TENT5A MELK KMT2A GPX2 ASPH SLC75A1 MTCL2 JUP CBX6 STC2 KRT18 ABAT BTF3P11 SLC1A3 SPINK1 KRT13 RPS6KA3 KCTD12 RABEP2
CLIP3 ARHGEF3 MED1 NOTCH2 COL14A1 TENM1 NKTR DOCK9 PCDH9 GRAMD1B CTNND2 FOCAD CLDND1 S100A11 CANX MAN2A1 LIMCH1 HELZ ANK2 SPRR1B ADCY9 EPHB2 IGFBP6 SLC25A24 PDZD2
